# SRSF9

Organism: Homo sapiens
Source: CM4AI KOLF21J CRISPRi Gene Perturbation Atlas, Harmonizome

Up-regulated genes (174):
UBXN11, TMED1, ARL14EPL, MAMLD1, SYT10, FBXO25, GALP, NIF3L1, ELFN1, GFY, MTNR1B, DDI1, PADI6, UGGT1, CHRM4, CABP5, ADGRG1, HPR, SEL1L2, EDN2, TMPRSS11F, HBA1, TEKT2, MUC1, SYAP1,
CENPK, CROCC, CTXN3, ESPNL, SLC46A3, PLA1A, TMEM212, KCNK7, MAK16, LMX1B, ZMYND10, MSANTD1, GRAP, LIMS3, ZNF677, LOC124903372, WEE2, MYBL2, SLC19A3, TGM4, AFG1L, GPR33, HBP1, HTRA4, SPX,
TMUB1, SIM2, PADI1, APBB1IP, SOX1, CXCL1, SYT15, ZGLP1, ZNF132, HTR3E, FECH, TRAF3, PTRH2, WNT8B, PIK3R6, SLC17A8, C13orf46, TGM5, IL5, ORM2, NIBAN3, ACP4, GPR61, SPATA31C2, KNSTRN,
CPLX3, TMEM132D, ZFAND2B, NHLRC4, SPINK8, SPDYE12, LOX, TENT5D, UGT1A6, VWA1, NEK5, LOC124906010, PARP10, ZC3H12D, MEIG1, CFAP47, NCF1, PRICKLE4, SMARCC1, LOC124902436, OOSP1, PRPF3, GPRC5D, NMUR1, CLCNKA,
SPAG8, SOSTDC1, BAHD1, OCLN, RNF32, BACE2, CFAP141, ANKRD13B, CSNK1E, MEIOSIN, TMPRSS12, GSTT2B, TMEM67, TPRX1, GLIS2, ANAPC5, ART1, PRPSAP2, C1QTNF9, MYADML2, PCDHGB1, LY6L, C11orf58, CFAP45, APOA2,
SLC6A12, ROCK2, TMEM40, PAX4, GRAPL, VSIR, SBSN, SFTA2, TMT1A, BHLHE22, FOXQ1, BCO1, DMP1, SPATA31C1, NOTO, INSRR, LYG2, WFDC8, HOXC4, GHRH, KCNN4, DLX5, CNTNAP4, OR10AG1, DUS1L,
PHF24, GBP4, NANOS3, PRG2, MS4A4A, OR2J3, KLHL41, PRG4, KLHDC1, SPDYC, PLPP4, TECRL, CEP85, CD63, ACSF3, CLEC16A, PDK4, OR14A2, TMEM276-ZFTRAF1, LEMD2, REPS1, MAGEA12, ENTPD8, CCDC171
